Gene set: CPC012 HA1E 6H-12k-516s-10.0
Species: Homo sapiens
Database: Enrichr library LINCS L1000 Chem Pert
Set type: genes differentially expressed after treatment with a drug or compound
Resource: https://clue.io/

Up-regulated or higher (83):
AASS, ABI2, ADAM17, AFF1, ALDH7A1, ALG12, ALG8, AQP1, ARHGAP19, ARHGAP22, ASAH1, ASMTL, ATXN10, BAHCC1, CA4, CAPG, CCR9, CDH3, CEP76, CLCNKB, COPZ1, CPD, CYP51A1, DDX31, DNMT1,
DTNA, DYRK3, ENDOU, FERMT2, GABBR2, GNL3L, HAVCR1, IGHM, IL13RA1, IL16, IL27RA, IMPG2, IPO9, ITCH, ITGB3, ITGBL1, KCNC3, KCND3, KCNQ2, KDM4B, KDM5B, KIAA0485, KLHL9, KRIT1, LINC00312,
MAPRE3, MLEC, MPZL1, MSX1, NCAPD2, NFKBIB, NPDC1, NPEPL1, OGFOD1, PDK3, PGGT1B, PHKA1, PHKB, PIP4K2A, PPP1R14B, PRDM16, PTPN21, RBKS, REEP4, RPA1, RREB1, SFRP1, SIGLEC8, SLC25A4, TAF4,
TJAP1, TLK1, TMCO1, TMEM106C, TNFRSF11B, USP15, WASHC3, XK

Down-regulated or lower (42):
- ABCA2 (ATP binding cassette subfamily A member 2)
- ABCC6 (ATP binding cassette subfamily C member 6)
- ABCE1 (ATP binding cassette subfamily E member 1)
- ADCY2 (adenylate cyclase 2)
- AICDA (activation induced cytidine deaminase)
- APOC4 (apolipoprotein C4)
- APRT (adenine phosphoribosyltransferase)
- ARPP19 (cAMP regulated phosphoprotein 19)
- ASAP3 (ArfGAP with SH3 domain, ankyrin repeat and PH domain 3)
- ASGR2 (asialoglycoprotein receptor 2)
- ATXN7L1 (ataxin 7 like 1)
- BCAT2 (branched chain amino acid transaminase 2)
- BRCA2 (BRCA2 DNA repair associated)
- C9 (complement C9)
- CD69 (CD69 molecule)
- CDH4 (cadherin 4)
- CEACAM5 (CEA cell adhesion molecule 5)
- CHD7 (chromodomain helicase DNA binding protein 7)
- CIB2 (calcium and integrin binding family member 2)
- CNOT8 (CCR4-NOT transcription complex subunit 8)
- COL18A1 (collagen type XVIII alpha 1 chain)
- CSPG4 (chondroitin sulfate proteoglycan 4)
- CYSLTR2 (cysteinyl leukotriene receptor 2)
- DHRS2 (dehydrogenase/reductase 2)
- DHX29 (DExH-box helicase 29)
- DLK2 (delta like non-canonical Notch ligand 2)
- DYNC2LI1 (dynein cytoplasmic 2 light intermediate chain 1)
- ERBIN (erbb2 interacting protein)
- FAS (Fas cell surface death receptor)
- GULP1 (GULP PTB domain containing engulfment adaptor 1)
- HADHA (hydroxyacyl-CoA dehydrogenase trifunctional multienzyme complex subunit alpha)
- HMBS (hydroxymethylbilane synthase)
- HPCAL4 (hippocalcin like 4)
- IGFBP1 (insulin like growth factor binding protein 1)
- IGFBP2 (insulin like growth factor binding protein 2)
- LYRM1 (LYR motif containing 1)
- NRCAM (neuronal cell adhesion molecule)
- PARP2 (poly(ADP-ribose) polymerase 2)
- PDIA6 (protein disulfide isomerase family A member 6)
- RAB11B (RAB11B, member RAS oncogene family)
- SIRT5 (sirtuin 5)
- TLR4 (toll like receptor 4)
